Organism: Homo sapiens
Source: Enrichr library RNAseq Automatic GEO Signatures Human
Set type: genes differentially expressed between conditions of a GEO RNA-seq study

Up-regulated or higher (250):
CDH1, MAF, MTRF1LP2, TRIM47, WBP1L, MCM5, ADGRL1, KCNK7, LGALSL, PKP1, TRAF7, CDC25B, LGALS9B, SEPTIN8, PKP3, SCNN1A, LRRC47, SERPINB8, CELSR1, KRT5, MSN, NRTN, ALOX12B, BMAL2, P2RY1,
PLEKHN1, CDCP1, EPN3, DSG3, MAP2K2, DIAPH1, RPS6KB2, SPTBN2, BBOX1, TUBA4A, LY6D, SHKBP1, SEPTIN9, TK1, SEMA3F, CD164L2, PPP2R1A, TJP2, ASF1B, PLA2G2F, NSG1, CDH3, KRT6C, TRIM29, MOSPD3,
AC007325.2, PSD4, MAB21L4, ANLN, PPL, TAGLN2, SLC6A11, KLC3, ANO8, EN1, LYNX1, BCKDHA, ARHGEF4, CAPN1, DUOX1, TMEM54, CARD14, ELMO3, RHOD, FNDC10, TFAP2E, RHBDF2, NUDT8, ST14, TSPO,
IFI16, F12, PIP4K2C, TENT5B, LGALS9C, MINK1, KCTD15, LTB4R, HOOK1, ATP13A2, EFNA3, RPS6KA4, EXOC3, RAB3D, PYGL, KATNB1, LRRC61, MAP3K6, ASPHD2, CDCA4, CAPN15, WDR46, TNFRSF1A, GRN, TMEM63B,
POLR3G, SEMA4B, AQP3, TMBIM1, UCK2, NPEPPS, ACKR2, EPHA1, SH3RF2, ITGB4, KRT16, TBC1D2, CEP170B, PLP2, SBNO2, GALNT6, LYPD5, CD44, NCAPG, ANO1, CIDEB, PYCARD, CTTN, LYPD2, SLC38A5,
SORCS2, EPHB3, VARS1, IMPDH1, GIPC1, EEIG1, GATAD2A, MAFB, ZNF185, CYB561, FHIP1A, H2AC4, KCNG3, ALDH16A1, BMP4, HOXC11, PPFIA3, SACK1G, NIBAN2, SMPD2, KRT78, FAM111B, DNM2, ADAT3, DDX11L1,
PTTG1, MALL, KRT6A, ABLIM2, NFE2, CBLC, DSC3, BCL2L10, CA12, PSORS1C1, TGM3, FOXRED2, KRT14, PTPN13, CARD10, GATB, SLC9C1, ZBTB7B, PROM2, PLD2, EPS8L1, LAD1, CDSN, UBA1, SFN,
LRP10, NECTIN4, LTB4R2, FGD2, SOX21, DSC2, ZNF75BP, EVPL, RNH1, GFUS, STIM1, TMEM117, NDST1, TTC39A, PKM, CITED4, LLGL2, GSDMC, GALNT18, TMEM79, KCNK6, CAPG, FBXL19, PPP2R2C, AKR1B10,
MPP7, IQGAP3, KRT6B, SLC35A4, QSOX1, FLOT2, RASGRP1, AMMECR1, TPBG, NGEF, SLC6A9, TUBB3, KRT10, DOK4, LARP1, GAS2L1, EIF4G1, C6orf132, CARMIL3, RALGPS2, JUP, IFFO2, MT1G, RRM2, HOXC9,
DSG1, SLC24A5, PLCB3, TEAD4, UHRF1, INCENP, BNIPL, CNTF, KPRP, LMNB2, SLC22A3, NELL2, N4BP1, BNC1, HIP1R, DUOXA1, PAK6, PLA2G4F, CA2, FSCN1, PTGES, CDK5R1, ANXA4, LRRC59, MBOAT7

Down-regulated or lower (250):
ABCA4, ABCA8, ACSS3, ADAMTS1, ADAMTS4, ADAMTS9, ADD3, ADGRB1, ADGRL3, ADH1B, AKAP12, AL589743.1, ALDH1A1, AMIGO2, ANKRD37, ANKS1B, APOLD1, AR, ARHGAP28, ARMCX1, ARMCX3, ARMCX6, ATRNL1, BARX2, BCL2,
BEX4, BMP8A, BNC2, BTG2, C9orf72, CADM2, CAND2, CAPN8, CASD1, CASP9, CCN1, CCN2, CCNG2, CD302, CDH12, CEMIP2, CFD, CHAC1, CIMAP3, CLDN5, CNTN1, CNTN4, COCH, COL11A1, CPED1,
CREB5, CREM, CRHR1, CSF3, CYP27A1, DACH1, DACT1, DCHS2, DDIT3, DDR2, DENND3, DIO3, DMD, DNAH14, DOK7, DPT, DSG2, DTX3, DUSP2, DUSP4, DYNC2H1, EDN3, EGR1, EHBP1, EMID1,
ENC1, ENPP1, F8, FAM13A, FERMT2, FIBIN, FILIP1L, FNDC3A, FREM1, FTH1, FXYD1, FXYD6, FZD4, GABARAPL1, GEM, GFRA1, GHR, GLUL, GPC3, GPRASP1, GPRASP2, GREM1, GRIA1, GSPT2, HAPLN1,
HEPH, HEY2, HHAT, HPSE2, IL18R1, IL1B, IRAK3, ITM2A, KIF26A, KLF7, KLF9, KRT15, KRT25, KRT27, KRT71, KRT74, KRT75, KRTAP19-1, KRTAP19-3, KRTAP19-5, KRTAP4-7, KRTAP5-11, KRTAP5-4, KRTAP7-1, KRTAP8-1,
LARP6, LBH, LONRF2, LPIN2, LRRC15, LRRC17, LRRN3, LUZP2, MCF2L, ME3, MERTK, MICU3, MITF, MME, MMRN1, MPP2, MYH10, NAALADL2, NCOA7, NEDD9, NFIL3, NINL, NPL, NR4A1, NR4A2,
NR4A3, PADI3, PAK3, PCDH20, PCDH9, PCDHB2, PDE1C, PDK4, PDLIM3, PDZRN3, PELI2, PIK3R3, PLPP1, PPM1H, PRDX3P4, PRICKLE2, PRR9, PSD3, PSG4, PSG7, PSG9, PTGDS, PTN, RAB30, RAI14,
RANBP3L, RAPGEF5, RARRES2, RASA3, RASD1, RBM11, RBM24, RBMS1P1, RETREG1, RGL1, RNF122, RNF150, ROBO3, RP11-1212A22.1, RP11-400G3.5, RP11-737O24.3, SAMD4A, SAMD5, SCCPDH, SDC2, SEL1L3, SEMA3D, SEMA6A, SEPTIN11, SESN1,
SH3BP5, SH3KBP1, SLC16A3, SLC18A2, SLC26A7, SLC2A3, SLC40A1, SLC7A2, SLITRK4, SNHG32, SOBP, SPART, SPIN3, SSPN, ST3GAL5, STAB2, STEAP2, SULT1E1, SVIP, TBC1D9, TBX15, TCF12, TDRD5, TENT5C, TGFB2,
TGIF1, TMEM150C, TMEM47, TMEM98, TMTC1, TPM1, TRIL, TRIM2, TRO, TRPC1, TSC22D1, TSPYL2, UBR1, UCHL1, VGLL3, ZBTB10, ZBTB20, ZNF10, ZNF331, ZNF608, ZNF680, ZNF704, ZNF728, ZNF93, ZSCAN18

Gene set: Skin Patients Margins Mohs GSE140380 1
Study: GSE140380
